Organism: Mus musculus
Source: LncRNA2Target, expression changes after lncRNA knockdown or overexpression

Genes that go up (1):
Lce1h

Experiment: linc1422 experiment 105
